Gene set: BRD-K49865102_PD-0325901_HME1_3_h_0.04_um
Species: Homo sapiens
Database: Harmonizome dataset LINCS L1000 CMAP Signatures of Differentially Expressed Genes for Small Molecules
Set type: small molecule perturbation
Association: gene-small molecule associations by differential expression of gene following small molecule perturbation
Measurement: gene expression by L1000 assay

Increased expression (54):
NID2, RTN3, ALDH1A1, STOM, CXCL14, LCN2, CD24, CDKN1B, MYCN, MAFB, DHDDS, NMU, ANXA4, 1060P11.3, CDC42, SLC39A8, PLAC8, FRZB, SPINK2, H2AZ2, NRN1, FBLN2, MMP7, ABHD4, CPM,
MAL, TUBB2B, AKR1C3, COL1A2, NFKBIA, RNASE1, ADA2, CRYAB, IL32, ENPP2, TSC22D3, TMSB15A, CASP10, CLEC2B, ID3, TLE1, F13A1, SPP1, NREP, NPR3, ZNF423, PRKAR2B, ABCG2, CSRP2, INSIG1,
ID2, HBB, PECAM1, SOD2

Decreased expression (80):
- LIMA1 (LIM domain and actin binding 1)
- ME1 (malic enzyme 1)
- RGS2 (regulator of G protein signaling 2)
- SIX2 (SIX homeobox 2)
- AUTS2 (activator of transcription and developmental regulator AUTS2)
- ALDH1A3 (aldehyde dehydrogenase 1 family member A3)
- GPR137B (G protein-coupled receptor 137B)
- MREG (melanoregulin)
- TGFBR2 (transforming growth factor beta receptor 2)
- BCL11A (BCL11 transcription factor A)
- CD81 (CD81 molecule)
- IGFBP4 (insulin like growth factor binding protein 4)
- COQ8A (coenzyme Q8A)
- IGHD (immunoglobulin heavy constant delta)
- PHLDA2 (pleckstrin homology like domain family A member 2)
- STX1A (syntaxin 1A)
- HMGA1 (high mobility group AT-hook 1)
- SPRY4 (sprouty RTK signaling antagonist 4)
- DUSP6 (dual specificity phosphatase 6)
- IGFBP6 (insulin like growth factor binding protein 6)
- IL7R (interleukin 7 receptor)
- FOSL1 (FOS like 1, AP-1 transcription factor subunit)
- TGFA (transforming growth factor alpha)
- MYC (MYC proto-oncogene, bHLH transcription factor)
- FAM3C (FAM3 metabolism regulating signaling molecule C)
- FCMR (Fc mu receptor)
- TMEM158 (transmembrane protein 158)
- MS4A1 (membrane spanning 4-domains A1)
- SOX11 (SRY-box transcription factor 11)
- CCND1 (cyclin D1)
- SDC4 (syndecan 4)
- PLAT (plasminogen activator, tissue type)
- ADAM19 (ADAM metallopeptidase domain 19)
- EMP1 (epithelial membrane protein 1)
- HPCAL1 (hippocalcin like 1)
- GALNT3 (polypeptide N-acetylgalactosaminyltransferase 3)
- ALCAM (activated leukocyte cell adhesion molecule)
- G0S2 (G0/G1 switch 2)
- TIMP1 (TIMP metallopeptidase inhibitor 1)
- FERMT1 (FERM domain containing kindlin 1)
- HMGCS2 (3-hydroxy-3-methylglutaryl-CoA synthase 2)
- NR2F1 (nuclear receptor subfamily 2 group F member 1)
- SLC14A1 (solute carrier family 14 member 1 (Kidd blood group))
- PHLDA1 (pleckstrin homology like domain family A member 1)
- MAFF (MAF bZIP transcription factor F)
- CSTA (cystatin A)
- NT5E (5'-nucleotidase ecto)
- LPXN (leupaxin)
- THBD (thrombomodulin)
- HAS2 (hyaluronan synthase 2)
- GATA6 (GATA binding protein 6)
- CHIC2 (cysteine rich hydrophobic domain 2)
- COL13A1 (collagen type XIII alpha 1 chain)
- CD9 (CD9 molecule)
- SRPX (sushi repeat containing protein X-linked)
- GSAP (gamma-secretase activating protein)
- HES1 (hes family bHLH transcription factor 1)
- DSP (desmoplakin)
- SLCO4A1 (solute carrier organic anion transporter family member 4A1)
- HMGA2 (high mobility group AT-hook 2)
- IKBKE (inhibitor of nuclear factor kappa B kinase subunit epsilon)
- IGHM (immunoglobulin heavy constant mu)
- TIMP3 (TIMP metallopeptidase inhibitor 3)
- IL1B (interleukin 1 beta)
- SLC38A1 (solute carrier family 38 member 1)
- SERPINF1 (serpin family F member 1)
- SLC25A37 (solute carrier family 25 member 37)
- SOX9 (SRY-box transcription factor 9)
- SPRY2 (sprouty RTK signaling antagonist 2)
- LIF (LIF interleukin 6 family cytokine)
- VEGFC (vascular endothelial growth factor C)
- KRT6A (keratin 6A)
- DUSP4 (dual specificity phosphatase 4)
- EPHA2 (EPH receptor A2)
- CBLB (Cbl proto-oncogene B)
- JAG1 (jagged canonical Notch ligand 1)
- HBEGF (heparin binding EGF like growth factor)
- KRT18 (keratin 18)
- CXCL13 (C-X-C motif chemokine ligand 13)
- SERPINE2 (serpin family E member 2)
